Organism: Homo sapiens
Source: CM4AI KOLF21J CRISPRi Gene Perturbation Atlas, Harmonizome

Up-regulated genes (329):
DCLRE1A LRRC4 PNMA1 MMP25 ADCY7 ZSWIM1 NPHP1 LYSMD2 GREM2 LRRC39 SPATA31H1 GSTCD ALDH1L1 ADAMTS19 SLIT1 EMCN ERV3-1-ZNF117 PTGER4 GSTK1 MRPS21 GPR78 FOXO6 SPRY3 HERC5 MEIS2
SMC1B RASSF5 KRT7 ACRV1 SELENBP1 TACR2 ARHGDIB LTBR FZD4 HID1 C3orf18 CYTL1 KCNH7 STAG3 TEPSIN CA4 RPS16 MUCL3 FAM178B CFAP418 AIFM1 GPR39 STYK1 COX8C OTOA
KLRF2 PLCD4 MRGPRF CCL2 KLRD1 SOX15 CCDC172 B3GNT9 AQP5 ZIC1 DGKI CYB561A3 VIPR1 PLCB2 ZEB1 TRIM69 ODR4 ZFAND2A MBD6 PSENEN PHF23 LRRIQ1 VILL SLITRK3 VASN
AHNAK NLRP1 L1CAM ZNF473 CCL5 IGF1 SLC9B1 AGAP5 NOL3 RASSF9 INPP5E LOXHD1 BRAP CDH13 IKBKB TIE1 TRIM35 CYP4Z1 NEDD4 NPDC1 CYSLTR1 ZFP2 CELA2B EPO CRYGS
GTF2A1L F10 SMOC1 AP5B1 ADPRHL1 ZP2 KMT5C PIAS1 SMIM29 CLEC17A RSPH4A WRAP73 RSPH1 RNASEH2A SPDYE10 CFAP77 HSF2BP C5orf58 HAS2 CELA2A SLC26A7 DFFB PI15 SYCE2 SMIM10L2B
DNAJC14 C18orf63 LRRC17 THSD8 ETFDH C11orf52 CLDN19 SLC30A10 MOGAT1 CAPN6 KCTD17 PLS3 WNT9A NDST2 TMEM79 PRSS16 DAND5 UCP1 STAC2 TRNAU1AP PROSER1 ARHGEF28 KLRG1 AKR1C1 DUOX1
FAM133A CCDC177 ZNF800 SAMSN1 ERICH2 RGS3 ODF2L TMEM161A NEURL1B SATB1 DENND2D CPEB1 CD200R1 GLIS2 PHLPP1 RPH3AL GCHFR AFAP1L1 GALR3 ARID5A HTR1D DDIT3 ARB2A KCTD19 APC2
GDF3 GJB7 OCA2 UACA DMRT1 DYRK3 CCDC22 LCNL1 ZNF223 DCAF12L1 RPL3L NAB2 NPIPA5 MYORG TTLL11 LRRC51 HES4 WWTR1 SMARCA2 ZNF816 THSD1 MRNIP RETSAT PCDHB15 SCNN1B
ZNF829 ZNF467 CALCRL SAPCD1 CHST1 HARBI1 ARHGEF25 BCO2 FOXP2 OR3A2 ACHE PNLDC1 SHLD1 UBN1 SERPINE3 OLFML2A TRPM4 SPARCL1 ZNF699 PLAG1 ABTB1 PCDH19 UCP3 SPMIP10 LEFTY2
CDKN2D ARMC7 PLEKHG4 RABGGTA LECT2 TSLP NPHS1 SEPSECS MYH7B AGBL2 ZFR ZSWIM7 CCDC181 NPTXR ZNF671 STAT1 ERICH6 FZD8 RPL11 HSD17B12 ANKH PHAX GLDN MANEAL FGFRL1
GSG1L2 STEAP3 PARP10 H2AC13 FXYD3 TNFRSF1B ZNF630 HCK SPATC1 NCMAP KIF5B PRRG3 UPK1A PDAP1 MSH3 EFHB SMPD2 SALL3 PCDHAC1 GRIA1 POPDC3 VSTM5 NT5M UBE2QL1 ZNF28
RPL41 ARRDC2 FXYD1 SHISAL1 SLC51B ADAM21 DPF3 TMEM81 TMOD1 DCDC2B IZUMO4 IL23A WFDC8 KIAA1958 ZNF319 FOXO4 FIBIN TIGD1 H2BC12 BUB1B-PAK6 NACA2 ABI3 ANKRD49 NDN TRPV2
GRHL1 PDZRN4 MOS KHK PLPP7 FAAP24 SPATA18 ZNF425 COLQ GMPS AGMAT ATG2A PCDH7 MDH1B TMEM132C NPIPA9 SMIM36 SUSD3 DPPA3 ZBTB32 PCDHA11 METTL23 CXCL17 SPATA32 BNIP1
ACTA1 C19orf25 HSF5 ZNF527

Silenced gene: PPP1R12A
